CPC006 HT29 24H-vx-680-10.0
Homo sapiens, Enrichr library LINCS L1000 Chem Pert

Set type: genes differentially expressed after treatment with a drug or compound
Resource: https://clue.io/

Up-regulated or higher (134):
ABR ADA ADCY3 ADH5 ADSL AK2 AKR1C2 ALOX5AP AMOT ANXA2P1 ARID4B ASCL1 ATAD2 BCL7C BEX4 BIN3 BMAL1 BTF3P11 CA14 CACNA1D CAPN1 CAPN10 CAPN9 CASP6 CAV2
CBFA2T2 CBLL1 CCDC144A CCHCR1 CCL25 CCNA2 CCND2 CDC14A CEP104 CFAP68 CHRNA4 CLEC4A CLN5 COLQ CRKL CRYZ CT62 CTSB CYP2A7P1 CYP2E1 CYP2W1 DCAF11 DECR2 DENR DMRT1
DNAH6 DNAJC6 DNMT3L DSG2 DUSP22 DUSP7 DYNC1LI2 DYSF EBP EDA EFCAB11 EI24 EIF3A EIF5B EPAS1 EPRS1 ETV2 EYA2 FAM120A FAM53C FASTKD1 FGA FOSL2 FZD9 GNG5
GRM4 GTF2H3 H2BC4 H3C3 HERC5 HIGD1B HK1 HSPA1L IDUA IGF1R KAZALD1 KCND2 KDM4C KDR LINC03124 LMO4 MAGOHB MAP2K2 MAPKBP1 MEIS3P1 MT1G MTMR7 NBR1 NCR3 NOTCH1
NTRK2 NUP93 PARD3 PKP3 PLS1 PNP PROM1 PROS1 PTGDR PTK2B PTPRC PWP1 RAB14 RAD50 RASGRP2 RTN3 SMC1A SNCA SPAG7 TAF1A TAX1BP1 TBC1D1 TCP11L1 TJAP1 TPI1
TRIM13 ULK2 VCL WSB1 ZNF783 ZNF79 ZNHIT2 ZNHIT3 ZNHIT6

Down-regulated or lower (188):
ACKR1, ACTA1, ACTB, ADAM5, ADCY1, ADGRB1, ADGRE3, ADRA1A, ADRB2, AGFG2, ALAD, ALOX12, ALOX12B, ALX3, AMD1, AMH, ANK3, ANKHD1, ANKLE2, ANXA11, ANXA3, APBA2, APC2, APP, AQP1,
ARAP3, ARF1, ARIH2, ARL1, ARPC2, ASNS, ASTN1, ATF4, ATG2A, ATP6V1D, ATP7A, ATP8B4, ATXN7L1, AURKA, BAHD1, BCL6, BCL7A, BDH1, BDH2, BMP1, BRD3, BUB1B, BZW1, C6orf62, C7,
CABIN1, CACNB1, CAPN2, CAPRIN2, CCN2, CCPG1, CD6, CDC123, CDC14A, CDC16, CDC40, CDKN2AIP, CES1, CES3, CFHR2, CHD9, CHI3L1, CHRNA4, CIAO3, CIT, CLDN11, CLDN7, CLPTM1, CNOT4, COBLL1,
COX5B, CRYAB, CSRNP2, CSRP2, CTNNA1, CTTN, DCAKD, DCPS, DDOST, DEPDC5, DICER1, DNAI1, DNAI2, DNTTIP2, DOT1L, DPP6, DTNA, DUSP3, DYRK1A, E2F3, ECHDC1, EED, EFHC1, EIF4EBP1, ELAC1,
ELF5, EPS8L2, ETV4, FAM149B1, FBXO9, FER1L4, FIRRM, FLNB, FOLH1, FTCD, FXYD3, GABPB1, GABRG2, GAD1, GALNT7, GARS1, GART, GAS2, GAS7, GFI1B, GFRA2, GGTLC2, GIP, GNAI1, GNAS,
GNPDA1, GOLGA7, GPER1, GPRC5B, GPX1, GPX7, GRAMD4, GRIA3, GUCY1A2, H2AC4, H2AC6, HADHB, HLA-DRA, HMGCS1, IKBKB, IKBKE, INTS15, KHDC4, KYAT3, LAGE3, LPGAT1, LSR, MACF1, MAP2K7, MAP3K12,
MRM2, MYL9, NCK2, NOS3, NPC1, NRAS, NUP133, OPLAH, OR2W1, PAFAH1B3, PCMT1, PRKACA, PSMG1, PTK2, PTPRC, RBM6, RETREG2, RFX5, RRP8, SACK1E, SESN1, SH3BP5, SINHCAF, SMNDC1, STAT5B,
TEDC2, TENT4A, TGFBR2, TIMM9, TNIP1, TRAM2, UBE3B, UBE3C, YRDC, ZBTB3, ZC2HC1C, ZMYM2, ZNF862
